CSPG4
Homo sapiens, Harmonizome dataset LINCS L1000 CMAP CRISPR Knockout Consensus Signatures

chondroitin sulfate proteoglycan 4. A human melanoma-associated chondroitin sulfate proteoglycan plays a role in stabilizing cell-substratum interactions during early events of melanoma cell spreading on endothelial basement membranes. CSPG4 represents an integral membrane chondroitin sulfate proteoglycan expressed by human malignant melanoma cells. [provided by RefSeq, Jul 2008] (NCBI Entrez Gene Database, 1464)

Link: https://ncbi.nlm.nih.gov/gene/1464
Set type: gene perturbation
Association: gene-gene associations by differential expression of gene A following perturbation of gene B
Measurement: gene expression by L1000 assay

Increased expression (250):
HERPUD1 AKAP12 EIF5A ATF3 IFI27 TNFAIP3 CRABP1 EGR2 TRIM22 ISG15 LGALS3BP ADO KLF6 FABP5 ISG20 MX1 ASS1 BEX4 CXCL12 CDKN1A THBS2 S100A7 IFIT1 GABRP EIF5
CEMIP RBMS1 POLR2D SERPINA3 PTHLH HSPA1A NPIPB3 TSPAN8 NFKBIA CYB5R2 MVP SFRP4 HERC6 SP110 TSPAN1 AKIRIN1 AZGP1 ALDH1A3 F2RL1 TFPI2 CA2 PPP1R15A DHRS2 SPRR3 CLTB
OAS1 CHAC1 RNF125 ANXA1 IFI16 STK10 PROM1 CALB1 ASCL1 IFI44L HEY1 HSPD1 F3 SP100 PLLP DHRS3 NUDT9 TAGLN2 CRABP2 DEFB1 SRPX2 OXA1L INHBA EDN3 MCL1
RAB11FIP1 FBXO11 GOLGA8A AKR1B10 UBE2L6 HSPA6 SLC2A10 AK4 NOLC1 COG7 MAFF PMAIP1 SERPINA5 GPM6B SERPINB2 SLC35G2 TPBG VDAC2 OAS2 CD200 MAL MRPL18 RSL1D1 CXCL8 RASSF2
PADI2 IFITM1 PXDN MUC5AC KLF4 MYO1B GSTP1 ANXA2P2 ATF4 ABLIM1 SPINT1 VLDLR POLDIP2 WARS1 SHFL FOXO1 ANXA11 LINC00623 ARID4A IFIT3 PDZD2 IER3 NRN1 RIPK2 BMP2
OGN DDIT3 TNIP1 YPEL5 LRRFIP1 MKNK2 HSPA5 CARHSP1 TMEFF1 IFI6 SERPINB8 CLDN7 SGK1 ADH1B SLC38A2 GTPBP8 PDZK1IP1 COX4I1 GABARAPL1 AGPS NPM1 P4HA2 DNAJB9 TSPAN31 SRSF5
CD52 DDX21 ARL14 IFIH1 IL32 TACSTD2 PTPRE DHRS9 CTSS ELL2 SLPI CAVIN3 IKBKE SLC4A4 SAMD9 MYO1C MT1F CALCA MFAP5 MCM2 STX7 CANX MSMB PRNP BHLHE41
HNRNPAB GYPC ADAM12 STAT6 HSPH1 KHDRBS3 NOP16 AP1S1 ITM2C SAT1 FGF1 UCHL1 FOXG1 SULT1A1 CRK NRBF2 LEFTY1 MEG3 ASAP1 LAMC2 ESRP1 PIGP BEX1 LAMB3 TP53I3
PIK3CD KRT23 ZNF365 FABP7 SCD5 STMN2 GCH1 RGCC LCP1 YWHAZ BFAR FAIM OPHN1 FBLN5 FXYD5 IFNGR1 IRF1 MME AOX1 B4GALT4 CYP27B1 MAP1LC3B ADAM10 EEF1D MPO
GREM1 SLC67A1 PLSCR1 TCP1 AKAP8 PIK3C3 ACP1 PELI1 TRIM36 PPP1R16B KLF7 FBXL12 GATC SOX11 RNF7 DKK3 TNFSF10 COL9A3 SIRPA L1CAM ZMAT3 MGLL ADH1C CLCA4 LY96

Decreased expression (249):
TPSAB1 AKR7A2 PMP22 SRGN RAPSN PRPF4 DDAH1 PDGFC GJA1 DEGS1 HS2ST1 RXRA ZBTB18 NOTCH2 KANK2 GNA11 TMEM106C RRAGA IGFBP1 TXLNA SLC37A4 TSPAN12 HSPB1 CCNF FASN
CDC20 KIF20A C1QB BMI1 THAP12 DPM3 APOD TM7SF2 RACGAP1 CHKB NFATC3 VCAM1 STAB1 BCHE CXCL9 PPP3CA TMEM158 PFN2 LMNB2 NXN TSPAN4 TMEM14B P4HTM SLC29A1 CNN3
LBR MIOS ADAM9 AGR2 ALOX5 GALNT10 MAGED1 COLEC12 HMG20B HMGB3 RPA1 KIF4A SMARCA4 LYZ RNASE1 PLCB3 LTBP2 MAD2L1 JCHAIN EML3 CIT ALDH4A1 RGS2 NTS LDOC1
DLGAP5 TNC ABCC4 CD320 ADGRF5 GNG10 SDC3 EFNB2 ACSL1 ANP32E FADS1 FCGR2B AURKA APMAP TSPAN7 HMGB2 ACO1 PTCH1 HLTF HMGN4 NIPSNAP2 CELSR1 TACC3 TOP2A PDLIM3
FGFR3 PIEZO1 NMU ITGB3BP PDGFRA YKT6 CCDC92 SKP2 LAMA5 TNS3 HBD TOB1 RNF43 SPRED2 ITGAE SSX2IP CLGN EMP3 LAMC1 H1-2 MRTFB PLTP LSS RTN3 KIF18B
SELENOP MARCKSL1 SGMS1 C1QA NUSAP1 SLC25A4 HSDL2 GTSE1 TBL1X CDKN3 POLD2 INTS1 NFIB FAM3C POLR2L UAP1 BIRC5 EIF2AK2 HMGB1 RERE SAC3D1 DCXR METRN CCNB2 PRRC2A
KIAA0232 MYB COL6A2 SLC6A8 CCL13 FCGR3B PPA2 ENO2 DBF4 PRUNE1 SKIC2 MAGEB2 KAT2B TGFB1 MDC1 H2AX PTP4A2 GRIA2 FOXM1 ADARB1 SPON2 FEN1 MRPL12 CD14 ZMIZ1
BNIP3 CCL2 MACROD1 SUV39H1 PFKM RBM47 GBE1 THOC6 CD9 TRAPPC4 ADGRG6 AGRN CD209 TENT5C TBCD GLUD1 G6PD PRC1 PRKDC EHMT2 SERPINE2 ADAMDEC1 IMPA2 MPP1 MERTK
PPP1R3C BRCA1 SLC4A2 NAV3 CPA3 ECI2 CEBPA CPB1 DGKZ FCGR2A USP7 MAP7 TCFL5 DHCR7 AZF1 SUB1 DEK CEP55 ACACA FOCAD AKT1 PIK3R1 ZZEF1 HNRNPH2 CHPT1
NUMA1 TBC1D16 LGR5 LSM5 SLC7A8 PLEC SAMSN1 GPSM2 DMBT1 VSIG4 SMTN SMYD3 SAP30 DLK1 TBC1D9 ZNF217 SLCO1B3 VRK1 GPM6A FOXK2 RIT1 XK FPR1 NEK2
